Organism: Homo sapiens
Source: Enrichr library LINCS L1000 Chem Pert
Set type: genes differentially expressed after treatment with a drug or compound
Resource: https://clue.io/

Up-regulated or higher (15):
- KNL1 (kinetochore scaffold 1)
- PATJ (PATJ crumbs cell polarity complex component)
- HTR5A (5-hydroxytryptamine receptor 5A)
- NQO2 (N-ribosyldihydronicotinamide:quinone dehydrogenase 2)
- LDHC (lactate dehydrogenase C)
- HAVCR1 (hepatitis A virus cellular receptor 1)
- ITGBL1 (integrin subunit beta like 1)
- ATP6V0E1 (ATPase H+ transporting V0 subunit e1)
- CDC42EP4 (CDC42 effector protein 4)
- BTN2A2 (butyrophilin subfamily 2 member A2)
- GRK6 (G protein-coupled receptor kinase 6)
- CR2 (complement C3d receptor 2)
- DTNA (dystrobrevin alpha)
- SNHG20 (small nucleolar RNA host gene 20)
- HSPG2 (heparan sulfate proteoglycan 2)

Down-regulated or lower (29):
- ACTC1 (actin alpha cardiac muscle 1)
- ACTG1 (actin gamma 1)
- ADRB2 (adrenoceptor beta 2)
- ASGR2 (asialoglycoprotein receptor 2)
- ASMT (acetylserotonin O-methyltransferase)
- ATXN7L1 (ataxin 7 like 1)
- BLVRA (biliverdin reductase A)
- BRCA2 (BRCA2 DNA repair associated)
- CASP2 (caspase 2)
- CCL5 (C-C motif chemokine ligand 5)
- CCR9 (C-C motif chemokine receptor 9)
- CDC14B (cell division cycle 14B)
- CISD1 (CDGSH iron sulfur domain 1)
- CSTF1 (cleavage stimulation factor subunit 1)
- DKK3 (dickkopf Wnt signaling pathway inhibitor 3)
- EHMT1 (euchromatic histone lysine methyltransferase 1)
- FUBP1 (far upstream element binding protein 1)
- HCG4 (HLA complex group 4)
- MNAT1 (MNAT1 component of CDK activating kinase)
- MRPS2 (mitochondrial ribosomal protein S2)
- RAB27A (RAB27A, member RAS oncogene family)
- RETREG2 (reticulophagy regulator family member 2)
- YJU2 (YJU2 splicing factor homolog)
- ZNF783 (zinc finger protein 783)
- ZNF787 (zinc finger protein 787)
- ZNF79 (zinc finger protein 79)
- ZNHIT2 (zinc finger HIT-type containing 2)
- ZNHIT3 (zinc finger HIT-type containing 3)
- ZNHIT6 (zinc finger HIT-type containing 6)

Set: CPC007 MCF7 24H-mls-0391011-10.0
